Organism: Homo sapiens
Source: Enrichr library SysMyo Muscle Gene Sets
Set type: genes differentially expressed in disease samples or models against controls
Resource: http://sys-myo.rhcloud.com/

Up-regulated or higher (218):
LINC01133, PTGFRN, NINJ2, JDP2, LTBP1, RP11-834C11.4, PPIC, FEZ1, CLMP, MREG, DCTD, MYADM, S100A11, COL12A1, ISLR, SMIM14, CYS1, GALNT16, CRABP1, S100A10, LOXL4, CPE, KERA, HBB, MFAP2,
LGALS3BP, CHAD, HLA-DRB1, SPHKAP, GPR83, PTPRC, CTSO, AP001347.6, PLAC8, CMTM3, IGFBP6, AEBP1, MFAP5, BASP1, ANXA1, FBN1, ENPP6, CXCL16, LOXL1, DKK3, CTSC, TRIL, FBLN2, HEXB, GEM,
C1QTNF2, CCDC3, CBR3, ADCY7, SLC25A43, IER3, COL3A1, PRRX1, UGDH, FGF18, GOLM1, CASP6, OGN, CD44, CPXM2, EMP3, ITIH5, FMOD, CD99, FBLN1, PTHLH, BHLHE41, RAB8B, ASPN, LASP1,
HTRA1, GPC6, CD81, IL17RD, THBS4, SFRP2, ANTXR1, TNMD, FSTL1, OLFML2B, EGFL6, TPBG, SULF1, ADGRA2, CCL8, YWHAH, ADGRE5, KRT7, COL10A1, RAB32, SHISA2, SLC16A4, FNDC1, PLBD1, FAT1,
WNT5B, ANXA5, SERTAD4, MSC-AS1, LHFPL2, NT5E, MAP3K7CL, EMP1, EPB41L3, DPT, CASP1, OLFML1, DEPDC7, NOTCH2, GNB4, PLAAT4, CPQ, MARVELD1, RAB34, HEG1, PMEPA1, COL1A2, TRAM1, PLXDC1, LSP1,
CD248, ADD3, FCGR3B, LTBP4, CDR2, CLIC1, PRRX2, MYH10, SFRP4, ACKR3, IFT52, CRISPLD1, AXL, FRMD6, TIMP2, RPL3, CHRDL1, WIF1, CYB561, CSF2RB, SEC31A, GNG12, LOX, RCN3, S100A4,
ADAMTSL3, CRYM, DDAH2, OLFML3, ZNF423, LURAP1L, TSPAN11, RSPO3, TLCD3A, ZCCHC18, DPP4, EEIG2, GLIS2, HRH1, SHISA5, SOSTDC1, LYPD1, CTSS, STEAP1, FAP, CCDC80, MRC2, MGARP, RAB23, PFN1,
SEPTIN6, ECM2, BACE2, EFS, MXRA5, CTHRC1, PRTFDC1, GALNT12, GJA1, CRABP2, SMOC2, SELL, MFAP4, SCG2, DNM1, TPPP3, TMEM14A, KDELR3, GLIPR2, CYBA, PPL, TNFRSF11B, JCHAIN, LUM, CORO1C,
CLU, COL8A2, MEOX2, MGP, TTC3P1, BHLHE40, FHOD3, PPFIBP2, FAM107B, IRX1, FZD1, COL6A2, PRSS12, FCER1A, DZIP1, LAMP5, ANXA4, FGL2

Gene set: MGS413 Human extraocular muscle strabismic v normal GSE38780
Study: GSE38780
